# CPC002 VCAP 24H-ly 303511-10.0

Organism: Homo sapiens
Source: Enrichr library LINCS L1000 Chem Pert
Set type: genes differentially expressed after treatment with a drug or compound
Resource: https://clue.io/

Up-regulated or higher (44):
- ACAA2 (acetyl-CoA acyltransferase 2)
- ADA (adenosine deaminase)
- ADAM17 (ADAM metallopeptidase domain 17)
- ADCYAP1 (adenylate cyclase activating polypeptide 1)
- ALDOB (aldolase, fructose-bisphosphate B)
- ALOX5AP (arachidonate 5-lipoxygenase activating protein)
- ANAPC5 (anaphase promoting complex subunit 5)
- APOE (apolipoprotein E)
- ARHGAP35 (Rho GTPase activating protein 35)
- C11orf71 (chromosome 11 open reading frame 71)
- C5 (complement C5)
- CAPNS1 (calpain small subunit 1)
- CEP104 (centrosomal protein 104)
- CFH (complement factor H)
- CMPK1 (cytidine/uridine monophosphate kinase 1)
- COPZ1 (coat protein complex I subunit zeta 1)
- CPNE3 (copine 3)
- CREBBP (CREB binding lysine acetyltransferase)
- CTNNAL1 (catenin alpha like 1)
- DLGAP2 (DLG associated protein 2)
- DUSP11 (dual specificity phosphatase 11)
- EBLN2 (endogenous Bornavirus like nucleoprotein 2)
- ELF5 (E74 like ETS transcription factor 5)
- EN1 (engrailed homeobox 1)
- EPHX2 (epoxide hydrolase 2)
- IKZF1 (IKAROS family zinc finger 1)
- IL1R1 (interleukin 1 receptor type 1)
- IL6ST (interleukin 6 cytokine family signal transducer)
- INTS9 (integrator complex subunit 9)
- KLHL9 (kelch like family member 9)
- NCR1 (natural cytotoxicity triggering receptor 1)
- NOP16 (NOP16 nucleolar protein)
- NOTCH1 (notch receptor 1)
- NOX4 (NADPH oxidase 4)
- PPP2R5D (protein phosphatase 2 regulatory subunit B'delta)
- PRCP (prolylcarboxypeptidase)
- RAD50 (RAD50 double strand break repair protein)
- TCP11L1 (t-complex 11 like 1)
- URI1 (URI1 prefoldin like chaperone)
- WASHC3 (WASH complex subunit 3)
- ZWILCH (zwilch kinetochore protein)
- ZWINT (ZW10 interacting kinetochore protein)
- ZXDB (zinc finger X-linked duplicated B)
- ZXDC (ZXD family zinc finger C)

Down-regulated or lower (45):
- PDE4DIP (phosphodiesterase 4D interacting protein)
- ASRGL1 (asparaginase and isoaspartyl peptidase 1)
- ADAMTS7 (ADAM metallopeptidase with thrombospondin type 1 motif 7)
- GJB5 (gap junction protein beta 5)
- PKLR (pyruvate kinase L/R)
- SATB1 (SATB homeobox 1)
- PLEKHH3 (pleckstrin homology, MyTH4 and FERM domain containing H3)
- CALU (calumenin)
- RREB1 (ras responsive element binding protein 1)
- BCL10 (BCL10 immune signaling adaptor)
- CGRRF1 (cell growth regulator with ring finger domain 1)
- PODNL1 (podocan like 1)
- EIF5B (eukaryotic translation initiation factor 5B)
- CCHCR1 (coiled-coil alpha-helical rod protein 1)
- HAVCR1 (hepatitis A virus cellular receptor 1)
- ALDH6A1 (aldehyde dehydrogenase 6 family member A1)
- COX17 (cytochrome c oxidase copper chaperone COX17)
- DTNA (dystrobrevin alpha)
- ASF1A (anti-silencing function 1A histone chaperone)
- SOX11 (SRY-box transcription factor 11)
- CDK4 (cyclin dependent kinase 4)
- ABCB6 (ATP binding cassette subfamily B member 6 (LAN blood group))
- ILF3 (interleukin enhancer binding factor 3)
- PCM1 (pericentriolar material 1)
- AKT1 (AKT serine/threonine kinase 1)
- FOXD2 (forkhead box D2)
- NPEPL1 (aminopeptidase like 1)
- AKT3 (AKT serine/threonine kinase 3)
- ELK4 (ETS transcription factor ELK4)
- CEP72 (centrosomal protein 72)
- FGA (fibrinogen alpha chain)
- DCAF6 (DDB1 and CUL4 associated factor 6)
- DSP (desmoplakin)
- CETN3 (centrin 3)
- MYDGF (myeloid derived growth factor)
- FKBP4 (FKBP prolyl isomerase 4)
- NALF2 (NALCN channel auxiliary factor 2)
- CCNH (cyclin H)
- BCKDK (branched chain keto acid dehydrogenase kinase)
- REEP4 (receptor accessory protein 4)
- CHD3 (chromodomain helicase DNA binding protein 3)
- ATP6V1D (ATPase H+ transporting V1 subunit D)
- RPA1 (replication protein A1)
- ARAP2 (ArfGAP with RhoGAP domain, ankyrin repeat and PH domain 2)
- CYP1A1 (cytochrome P450 family 1 subfamily A member 1)
